Organism: Homo sapiens
Source: Enrichr library LINCS L1000 Chem Pert Consensus Sigs
Set type: genes differentially expressed after treatment with a drug or compound
Resource: https://maayanlab.cloud/sigcom-lincs/#/Download

Up-regulated or higher (243):
ABCB1, ACAN, ACLY, ADCY1, ADCY9, AKAP1, AKR1C3, ALDH18A1, ANKRD11, ANKRD46, APLP2, ARHGAP29, ARMCX1, ARMCX3, ARPC1A, ATP1A1, ATP6AP2, ATP6V0E2, ATP9A, BCAP31, BCR, BEX1, BGN, BICC1, BMP4,
BRD4, BSPRY, CA2, CALR, CANX, CASP10, CAST, CAV2, CCL20, CCN2, CD44, CD69, CDC25B, CDC45, CDC50A, CDK16, CDS1, CEACAM5, CEMIP, CHD4, CITED2, CLDN1, CLDN4, CLEC11A, CLIC3,
CNOT4, COBL, COL2A1, COL9A3, CORO1C, CREB3L2, CRLF1, CST1, CUX1, DDX21, DIAPH1, DLC1, DLD, DLX5, DNAJA3, DNAJC7, DSP, EIF1AX, ELANE, ENO2, EPB41L1, EPCAM, EPHA3, EPHX1, EPS8,
ESR1, EYA2, FAM222B, FHL1, FLNA, FLNB, FZD6, GINS2, GLS, GPRASP1, GRAMD1C, GRAMD2B, GREM1, GTPBP8, HAPLN1, HDDC2, HEBP1, HMGB1, HOMER3, HOOK2, HUWE1, ICAM2, ID1, ID3, ID4,
IL17RB, IPO13, ITGA3, ITGAV, ITPR3, KCNJ16, KDELR1, KDELR3, KDM5C, LAPTM4B, LRP2, LRP4, LTBP3, MACF1, MAGED1, MAGED2, MAP4K3, MATN2, MCM10, MDFIC, MDK, MET, MGAT4B, MMP7, MPPED2,
MSN, MT1M, MYBL1, MYO5C, MYO6, MYOF, NBEAL2, NBL1, NDRG1, NFU1, NKX2-1, NME1, NPDC1, NQO1, NRGN, NTRK2, NUP210, P2RX4, P4HB, PAK6, PAM, PAX8, PCP4, PCSK1N, PCYOX1,
PDAP1, PDGFC, PDPK1, PENK, PERP, PGAM1, PGK1, PHLDA1, PIEZO1, PIGZ, PILRB, PKM, PKP4, PLEKHB1, PLOD2, PLPP3, PMM2, PNN, PRKDC, PTP4A1, PTPRN2, PUDP, RAB25, RAB27A, RAB5C,
RADX, RAI14, RBBP7, RFNG, RGS17, RGS20, RHOD, RIPK4, RNF11, RNF128, SAT1, SCD, SCG5, SCGN, SELENOW, SFRP1, SHC1, SIRT3, SLC16A4, SLC1A1, SLC26A2, SLC2A3, SLC35E2B, SLC4A4, SLCO4A1,
SMC1A, SMS, SPRED2, SPRY4, SPTAN1, SPTSSA, STAP2, STK26, SULT1C2, SWAP70, SYT1, TAPBP, TARP, TBPL1, TBX3, TCAF1, TG, TGFA, TGFB1, THBS1, TIMP3, TM4SF1, TMEM106B, TNIK, TP53I3,
TPBG, TPD52L1, TRAPPC6A, TSPAN1, TSPAN7, TUBB6, UBA1, UBQLN2, UCHL1, UPF3B, USP11, USP6NL, VAT1, VEGFA, VPS13C, WFDC2, WWTR1, ZDHHC6

Down-regulated or lower (249):
GPR183, UBE2D1, CCL13, CCR2, PLXNC1, MTA1, PNOC, PLBD1, TBC1D9, SKP2, DSE, HMGCS1, GZMB, PAK1, IFIT3, FPR1, ZBTB10, CLEC4A, AOX1, EHF, RNASE6, SIDT2, C1QB, IFI44L, MYO1F,
ADCY7, RARRES2, SAMHD1, CRK, TDO2, SMCO4, GULP1, GNAS, LRIF1, TAX1BP3, HSPA6, NUDT15, NFIB, ADH1C, S100A2, IFIT1, CANT1, FCER1A, MS4A6A, MNDA, ALPL, SNCA, CD163, EIF1AY, DNAAF2,
CDKN3, CD302, HTATIP2, STC1, LAMA2, PRKCD, DCN, C4BPA, RIN2, PCSK6, SNX7, P2RY13, ATP6V1D, GALC, SGPL1, FGL2, KIF5C, IDO1, G0S2, AREG, CDK1, RNF167, GAS1, IFI44, TYRP1,
DIPK1A, OXTR, HP, CHST2, EPB41L3, DCPS, SLA, CD93, LANCL1, DNASE1L3, POPDC3, PCOLCE2, ZNF134, IRF7, SMARCD2, B3GNT2, NFYB, S100A9, NRBF2, LMCD1, CX3CR1, SUPV3L1, SNAI2, EMC6, SELENBP1,
PELI2, AQP3, F3, AHSP, TNFAIP6, ACTC1, C4BPB, MAFB, SEMA4C, STK38L, PSMB10, TUBA4A, CFD, SASH3, PID1, CLU, SERPINB9, PIP, CH25H, HERC5, GBP1, RPS4Y1, FCN1, GPR65, BASP1,
CLGN, ABCA8, CCR1, HNMT, GPX1, IFI6, SERPING1, SLC15A3, CRISPLD2, MRPS16, OAS2, IFI16, ZNF586, MMP10, HMBS, SPON1, CLEC3B, ARHGEF40, CYP4B1, TYROBP, FCER1G, HSPA2, PLA2G2A, KDM5D, SRD5A1,
KCTD12, ASPN, COX5B, SLC43A3, SPATS2L, ZEB2, DDX3Y, HBB, SCGB2A2, MAP3K8, KLHDC2, TBC1D8, PMP22, SSR3, ALAS2, PLAAT3, GNE, FCGR3B, CREB1, ANOS1, FBXO21, ARG1, IRF9, MAGEA6, USP9Y,
TLR4, CHAC1, GCA, OASL, JMJD6, CP, SNAPC1, MFAP4, PI3, DIMT1, ATG3, CYB5A, IFI27, IFIT2, CST7, DNAJB4, COL18A1, AXL, ADGRA3, MX1, SELENOP, CHI3L1, TRIM36, ADH1B, SLCO1B3,
TRIM22, NAT1, MAPK1IP1L, SH3BP4, FKBP5, EDNRB, IL18, MGAT2, SHOX2, MAGEA3, ZBTB16, CSRP2, REG1B, ATP2B1, OTULINL, TXNDC9, PRDX6, NNMT, MX2, PDGFD, GZMH, ATP5F1E, CD14, ZW10, PTGDS,
NKG7, CCNB1, GNLY, PRF1, SLC4A1, IL6, UAP1, IGF1, CEBPB, CYBB, CEBPA, RTN1, SRPX, SYNM, CD8A, AIF1, CSF1R, ENTPD1, NFKBIB, SLPI, TCN1, CDC42SE1, MYCL, ASS1

Gene set: Ciproxifan
